Gene set: BTK knockdown 96h HEPG2
Species: Homo sapiens
Database: Enrichr library L1000 Kinase and GPCR Perturbations
Set type: genes differentially expressed after knockdown, knockout, mutation or overexpression of the named gene
Resource: https://clue.io/

Up-regulated or higher (300):
CPT1A, TNMD, NIF3L1, GALNT8, TEX12, ZNF813, PARP6, TTPA, NAA40, SASH3, CPSF4, PPP2R2D, ELSPBP1, TMEM53, LIG1, SLC6A5, MYT1L, MIS12, CUL4A, KCNIP2, ZFP30, SNAP25, MAPK4, IL3RA, MRPS12,
LINC01565, ELMO1, PDCD6, IFT38, ZNF500, SLC12A5, VEGFB, WRNIP1, GABRB1, ZNF484, BSPRY, NOS1AP, UTP25, TBX2, HIPK2, FCN2, VCPIP1, PISD, PIP5K1C, MPP2, SPATA1, HES2, WTAP, ZNF771, PARP3,
PSMD5, KHDC4, RBMY2FP, FBXL18, GABRR1, IL13RA2, H4C2, FOXRED2, RABEP1, PDE4D, OR3A3, ACKR5, EVI5, NEUROD2, HPS4, LOC400084, PDS5B, ZNF35, OR7E87P, SMG7-AS1, DBH, CDKL1, IFT56, HIGD1B, PREPL,
KCNJ4, CCDC70, TUBGCP4, DTNB, ARMC1, BEX3, PRKAG2, OR7E24, WNT11, SNX29, NTRK2, SLC66A3, NFKBIL1, SARDH, CEMP1, ZNF324B, GPR162, HLA-A, PIP5K1A, GCKR, HOXD3, ABCB11, KLHL4, AMOT, RAB11FIP2,
IL16, AP2B1, PARPBP, SNTA1, ADCY1, H3C2, NALF1, VDAC1, NLGN4Y, CCDC69, UBE2O, NGF, EIF4A2, TASL, VWA1, UGDH, PLAC4, MIEF1, ZNF460, PTGS2, LAGE3, GPR75, ANKMY1, LOC100130354, SOD2,
NCAN, TRAIP, FGF5, ULK4, CLEC4E, DKFZP434C153, GFRA3, WDR25, PIGL, EMX1, CEACAM4, ST8SIA5, FGF16, ELOVL5, EED, GOLGA8B, SIRT5, FXYD7, TNFSF18, MC2R, ZNF814, TFIP11, MMUT, LEPR, THPO,
LOC100131532, NGLY1, ATXN2, ZNF200, GNAI1, KLHDC2, SCN8A, DTX2P1-UPK3BP1-PMS2P11, NACC2, PAPOLB, GAD2, FBXL4, ATAD5, MGAT3, MTSS2, MAP4K3, HRC, MRM2, TAF9B, QPCTL, TULP1, LTF, TKFC, KLHL26, PIDD1,
DNAH2, ZNF550, KLF3, H2AC4, RBBP9, PTTG2, ABCD1, PRIM2, SPOUT1, MYBPC3, GRK1, RPL6, SEMA7A, TNFSF15, TNS4, SRI, ALAD, FCF1, S1PR1, ATP6V1C1, RPL39L, ACSM1, DLX5, VAX2, HOXD1,
TK2, GRIA1, PRDM9, MRPL16, CCN3, RNF24, HOXA5, TXNDC15, GRHPR, DRD1, SIKE1, AGAP2, N4BP1, NME8, SPICE1, INPP4A, NRXN3, TOX, AKR1C4, INPP4B, GABRR2, GGTLC2, DHODH, BRAF, TNFSF11,
OSBP, POLR2J4, MRPL58, MPPED1, H1-1, RAPSN, EXOSC2, BBS9, PPP6C, FAM90A1, QTMAN, CCZ1B, CARD9, SLC7A4, TBC1D22B, ADRB2, RACK1, RGS10, SERHL2, LMAN1L, SHBG, CNTRL, SDK2, WNT1, PFKFB1,
CTRL, CD300A, PEX16, MOS, STEEP1, CDC40, PPP1R14D, DELEC1, SNHG20, WHRN, CDH15, CCIN, UGGT2, FSCN2, CNOT4, CDK17, TMEM248, NEK1, NIPSNAP3B, SUPT7L, INS, CLUH, EXTL1, WDR19, SIN3B,
TRPM1, CACNB4, GPR173, TAF4B, FLAD1, ATXN10, RIDA, PATZ1, CDO1, MRPL39, PLD3, PPIE, SH2D3C, PDE6B, CIB2, RPP14, RBMS3, AK5, TCOF1, LOC100131510, UGT2B4, NSA2, ARMCX4, PI15, ACR

Down-regulated or lower (300):
AADAC, ACIN1, ADAM2, AKAP4, ALS2CL, ANKHD1, ANKS1B, ANXA2P3, AOC2, APEH, ARFGAP1, ARHGAP1, ARHGEF5, ARSB, ASL, ASXL1, ATAT1, BAG6, BAIAP2L2, CA12, CAPRIN2, CAPZB, CARHSP1, CASR, CCDC82,
CCKBR, CD1A, CD46, CDK5RAP2, CELF3, CENPA, CENPO, CEP170B, CFAP410, CFAP70, CGREF1, CIC, CISD1, CLDN9, CLK3, CNPY4, COMMD3, COPB2, CORO1B, COX8A, CPN2, CRCT1, CRYGC, CST4, CSTF1,
CTSD, CYB561D2, CYLC1, DARS2, DCTD, DIO3, DLGAP1, DLGAP4, DNAJC11, DNM1, DOCK6, DR1, DRD3, DUX1, DYRK1A, EIF2B4, EIF3J, ELAVL2, ELAVL3, ELOVL1, ENOSF1, EPCAM, EPN1, EXOC2, EXOC6B,
FAAP100, FAF1, FAM174B, FAM184A, FAM186A, FASTK, FBXL8, FGL1, FKBP6, FOXO3, FPR2, FURIN, FUT3, FUT6, FYN, GALNT10, GDF15, GFOD3P, GFRA1, GJB3, GJC2, GLRA1, GLRX3, GORASP2, GP1BB,
GPD1, GPN1, GTF2E2, GTF3C2, GUCA1B, HCFC1, HCRTR1, HELZ, HERC4, HERC6, HHEX, HIC1, HIP1R, HLA-DMA, HNF1B, HNRNPA1, HNRNPH3, HNRNPM, HPD, HPSE2, HS2ST1, IKBKG, IMPA2, IMPG2, IRF1,
IRF3, ITGAE, JPT2, KCNK15, KCTD9, KDM7A, KIR2DL2, KLK7, KPNA3, LAMA1, LCAT, LGALS9, LILRA2, LMAN2, LOC79999, LTA, LY6G6E, LYPLA2P1, MAGEA5P, MALL, MAP2K5, MAPK13, MED8, MGAT1, MKI67,
MRPL44, MRPS18A, MSH6, MTF1, NCAPG2, NCOA3, NEDD8, NOD2, NOP16, NOVA1, NSD3, NT5DC2, NUBP2, NUDT7, NUP98, OCRL, OLFML3, OR2H2, OR7E14P, P3H1, PANK4, PANX1, PAPOLG, PCBD1, PCNP,
PCSK5, PDCD2, PDE6G, PGR, PHLDA2, PHLDB1, PITX1, PKP3, PLD2, PMF1, POF1B, POLR2L, POLR3B, POLR3K, POU3F1, POU6F1, PPIB, PPP2R1A, PPP6R1, PRDM2, PRSS1, PSD4, PSMB6, PSMC4, PSMD2,
PSME1, PTH1R, PTK6, PTPN6, QSER1, RAB27A, RAD51C, RAN, RASSF8, RBM19, RCBTB1, RCE1, RECQL5, RFPL3S, RHBDD3, RIPOR1, RNF32, RPL37, RPN1, RPS3, RRAS2, RUNX2, S100A10, SCFD1, SCNN1G,
SEC22A, SEC24C, SEC61B, SEMA4G, SETBP1, SFT2D2, SFTPA2, SGCB, SIRT7, SKAP2, SLC13A4, SLC18A3, SLC19A1, SLC25A31, SLC29A3, SLC30A5, SLC35H1, SLC5A5, SLC6A14, SLIT1, SMAD6, SMPD1, SNTB2, SOX15, SP2,
SPHK2, SPOCK2, SRF, STAM, STAP2, STK25, STS, SUCLG2, SZRD1, TBKBP1, TBX19, TBX4, TCERG1, TFEC, THEM6, THTPA, TIMM50, TINF2, TJP1, TLL2, TLR6, TMED5, TMEM238L, TMEM50B, TMPO,
TMPRSS5, TNR, TOE1, TOLLIP, TOMM40, TRAC, TRDMT1, TRGV5, TTI2, TXLNG, UCKL1, UFD1, URM1, UTP18, VIL1, VPS28, VSIG10, WT1-AS, YBX2, ZBP1, ZFP37, ZMIZ1, ZNF212, ZNF783, ZNF8
